Organism: Homo sapiens
Source: Enrichr library LINCS L1000 Chem Pert
Set type: genes differentially expressed after treatment with a drug or compound
Resource: https://clue.io/

Up-regulated or higher (117):
TCP11L1, ARFGAP1, PPIA, KCND3, UTP14A, NR4A3, KLHL20, ACAA2, IFT74, PATJ, IL17RC, JMJD7, ARSD, ZNF586, DHRS7, KBTBD11, VAMP2, CLCNKB, EPS8, NTRK2, HUNK, MAP2K2, NPTX1, RARB, MEAK7,
PRCP, HUS1, ITGBL1, MTCL1, FOXC2, CORO1A, CCKBR, PTPN21, NFIB, PDLIM4, BAP1, FBXO9, NBR1, ABCA6, TDRD3, PPFIBP2, AP1S1, ULK2, NCR3, ALDH7A1, ST3GAL6, CD8B, RASA1, ITGB3, FERMT2,
MPZL1, UBOX5, P2RY2, APOE, GOLGA1, NPTN, ATP1B1, POU3F2, GINS3, CYP1A2, LHCGR, PAGR1, CRYGB, ANGEL2, DTX2, ITSN1, C1QA, IFT122, FSD1, PTMA, ITM2B, CLEC11A, AKR1C3, DICER1, PMPCA,
RACGAP1, WWC2, NPHP4, C11orf71, NPBWR2, TADA3, CCDC144A, KIF18B, H4C6, CD44, MTMR7, ABR, IGHM, COPS7B, BNIP3, CTSZ, DPT, CALHM2, UCP3, H2BC8, BMAL1, HSPH1, IFNW1, CTNNAL1, ABCA5,
MEIS3P1, GNG5, MELK, COPS8, DPF2, ATXN2L, IDH3A, AOX1, KIR3DL1, P2RY14, NRXN2, NR2F6, RBCK1, PNLIPRP2, PMP22, YIPF1, TBC1D1

Down-regulated or lower (84):
ACYP2, AIMP2, AKR7A2, ALX3, AP1S1, ARFRP1, ARHGAP15, ARID4B, ARID5B, ASAP3, ATP6V1C1, ATXN7L1, BABAM2, BCL7A, BEND5, BHLHE40, BLVRA, BLZF1, BOP1, BRCA2, C5AR2, C9, CA14, CACNB1, CAMSAP1,
CAPN6, CASP1, CCDC92, CCHCR1, CD6, CD69, CDC5L, CDK5RAP3, CDT1, CEACAM5, CHEK1, CHRD, CLDN7, CLEC4M, CNOT8, CNPY2, CROCC, DAXX, DDX18, DDX31, DHRS2, DMAC2L, DPYD, DZIP1, EFCAB14,
FAM13A, FBN1, FBXO11, FOXG1, GABRR2, GRM5, HNRNPH2, IGF1R, JPT2, LINC01565, LTK, LYRM1, MACROH2A1, MYL9, NUSAP1, OXA1L, PIK3R3, PPP1R17, PVRIG, REX1BD, RRP1B, SMNDC1, STAT5B, SUV39H1, TIAM1,
TMEM258, ZMIZ1, ZNF783, ZNF787, ZNF79, ZNHIT2, ZNHIT3, ZNHIT6, ZSCAN12

Gene list: CPC006 SKMEL28 6H-trichostatin a-10.0
